# FOXD3

Organism: Homo sapiens
Source: CM4AI KOLF21J CRISPRi Gene Perturbation Atlas, Harmonizome

Up-regulated genes (273):
CDKN2A, LHX1, PAX2, HSD3B2, FOXB2, C8G, EXOC7, TBX1, BMPR2, PROZ, TEX38, ZNF91, TEX29, NLRP1, PDE6C, PLGLB2, VTCN1, SYTL5, VAX2, CD81, CRYBB3, OR4F17, ADTRP, CMA1, SLC6A17,
GJD2, HAS1, FAM167A, FMOD, S100Z, C3orf18, HDAC3, XCL1, TBATA, FOXC2, IGFBP1, C2orf66, PCDH7, KIAA1755, TOMM20L, PKN3, RNF43, PAG1, JAZF1, FBXW10B, PNMA6F, KCNJ15, FMR1NB, MMEL1, CHAD,
CERS3, MIA2, S100P, GPRC5D, PDE11A, SPDYE11, LTB4R2, DPEP2, RASAL3, ANGPTL5, PLPP1, CPLANE2, DENR, CACNA1S, OR2AT4, MGAT4A, HES3, OR52E5, LRRK2, GGTA1, PTCHD3, LRRN4, ITGA10, OOSP4A, KCNK15,
CXorf65, CCBE1, RSPH4A, ZMPSTE24, ADAM32, SYN3, MYCT1, FMNL2, OC90, STRIT1, PPP4R3B, KY, MYL12B, BCL2L15, TIMP3, OR1B1, H2BC1, MSC, GABRD, CRH, LAMP3, FOXP3, ICAM2, DEFB131B, ABCA4,
STK35, CD3E, PTK2, GPR183, H4C12, TMEM88, OR2B6, OASL, JAML, GP1BA, HLA-DOB, ZNF727, OR13G1, IL6, KCNE1, TRHR, ITIH6, MAGEC3, ACADSB, CAPN9, CSTA, VTA1, DHDH, SMPDL3B, HP1BP3,
HTD2, CIMIP6, GATA3, DNMT3B, MEOX1, SPRN, KCNK10, SPMAP2L, INSIG2, EBF3, CELF3, MLH1, RBP7, GHRH, ZNF354B, TSGA13, ACOXL, CYP2A6, PRSS21, ANKH, KLF4, ABCA10, DCTPP1, VWF, LITAF,
PPP1R13B, GNMT, SPACA3, NPPA, SORBS2, OPHN1, ROPN1B, ACBD6, TRAF4, NDRG1, SDHAF2, LRRC70, TRAF3IP3, SMIM8, CCL3L3, ADGRG3, SERF1B, P2RX7, LGALS14, GPR37L1, RD3, SLC16A10, PIGZ, FBXO43, UPRT,
TBX3, TLL2, B3GNT6, SHISA8, NXPE2, OR2A7, CCDC70, CDH17, TMC6, SULT4A1, GLS, EDIL3, SCNN1D, LRRC31, KCTD17, LCN15, STMN4, TMPRSS11F, LY6L, RIC8A, EBI3, CYB5B, PROSER1, GNG14, ORM2,
LRRIQ4, MR1, ABI1, SLC22A10, MYO1A, CACNG8, FAR2, NOG, THRB, WDR1, ARHGAP36, OPRK1, ZNF559, SHC3, TFEC, EPX, SPINK13, CLRN1, PIH1D2, CFAP97D2, TNFSF10, ANO3, SOHLH1, GSTO1, ASB15,
BMX, IRF4, FGF13, C1QTNF9, OR56A4, F5, PDCD1, LECT2, PMP2, PCDHA2, SYTL4, CD19, PCDHA3, NR2F2, NOTCH2NLB, GJA9, POF1B, GUSB, DNAAF19, C6orf58, PAX6, AFF2, RCN3, FMO2, GAL3ST2,
NAE1, ITPKA, MRAP, ITGAD, ZP2, SPMIP7, CLN3, IRGM, CCN3, SLC30A4, RXFP1, CNTF, DLGAP1, C8orf89, LRRC63, ANKRD62, PNLIPRP3, SLC22A8, SP9, RGS8, TMEM35B, KRTAP13-4, POPDC2
